# Transporter Asct2 Benser Gpna GSE65112 1

Organism: Homo sapiens
Source: Enrichr library RNAseq Automatic GEO Signatures Human
Set type: genes differentially expressed between conditions of a GEO RNA-seq study

Up-regulated or higher (250):
AARS1, ABCC3, ABHD4, AC004980.9, AC006486.9, AC024592.12, ACAD10, ACSS2, ADAM20, ADAMTS13, AGR2, ALPK1, ANGPTL2, ANKRD18CP, ANKRD20A8P, ANKRD36B, ANKRD36BP2, ANKRD36C, ANXA4, ARB2A, ARG1, ARMC2, ARPC4-TTLL3, ARSA, ASNS,
ATF4, ATP9A, BAIAP3, BMS1P3, BSND, C2orf81, C4orf17, CAMK4, CARF, CATSPER2, CBS, CCDC121, CCNG2, CD160, CD164, CD59, CDK5RAP3, CDKN1A, CDKN2B, CFAP44, CFAP91, CHAC1, CHD2, CHRNA1, COL18A1,
COL4A5, COXFA4L2, CREB3L4, CRYL1, CTC-435M10.3, CTD-2192J16.17, DAP, DDIT4, DISP1, DMGDH, DNAJB9, DNAL4, DNTTIP1, DRC7, EEF1A1P3, EFEMP2, EIF4EBP3, ERN1, ERO1B, FABP4, FAM161B, FCGBP, FGGY, FHIT, FRMPD2,
GAPDHP21, GAPDHP72, GARS1, GLDN, GOLGA8N, GOLGA8Q, GRAMD4P3, GRIN2B, HELZ2, HERPUD1, HHLA2, HIVEP3, HLA-J, HMGB1P36, HMGCL, HPGD, HSPA5, HSPE1P13, IFI35, IFITM10, IL19, INSIG1, IQSEC2, IRAK2, IRF2BP2,
IRF2BPL, JDP2, JMY, KAT6B, KDM4A, KIF5C, KLF4, KLHL24, KLHL27, KRT8P29, LRMDA, LRP1, LRRC31, LRRC37A, MAB21L1, MAGI1, MANBA, MAOB, MAPRE3, MARF1, MIA3, MILR1, MMP1, MT2A, MTHFD2,
MTND5P14, MTRNR2L1, MYO15B, NAALADL2, NBEA, NEBL, NEK9, NET1, NGF, NOS3, NPAS2, NPIPA1, NPY6RP, NT5E, NUPR1, OR2A42, OR4A14P, ORAI3, PAN2, PCDHB5, PCDHGA5, PCDHGC4, PCED1A, PCK2, PCLO,
PCSK4, PGGHG, PHGDH, PKIB, PLD1, PLSCR1, PLXNA3, PLXNB3, PRKG1, PRSS23, PSAT1, PTPRN2, PUS10, RASD1, RBCK1, RHBDD1, RIN3, RNASE4, RNF150, RP11-108A14.2, RP11-124L9.1, RP11-1280N14.3, RP11-142L1.3, RP11-162G10.1, RP11-236F9.2,
RP11-378G13.2, RP11-39C10.1, RP11-467H10.1, RP11-477E3.2, RP11-573M3.3, RP11-574F21.3, RP11-619A10.1, RP11-903H12.5, RP11-949J7.8, RP11-977G19.10, RP13-726E6.2, RP5-1022E24.6, RPL21P32, RSPH3, SAP25, SCD, SCNN1G, SEC31B, SEPTIN14P19, SESN2, SEZ6L2, SGSM1, SHFL, SHISA3, SLC16A9,
SLC18A1, SLC1A4, SLC22A23, SLC2A12, SLC5A2, SLC5A7, SLC7A11, SLC7A8, SMIM14, SNRK, SNRPGP4, SOCS2, SORL1, SP100, SP110, SPAG17, SSC5D, ST6GAL2, ST6GALNAC2, STC2, STK32A, STMN4, STON1, SYTL1, TCF7L2,
TEN1-CDK3, TENM4, TEP1, THSD4, TIGD6, TLR9, TMCO4, TMEM154, TMEM254, TMEM86B, TMPRSS12, TRIB3, TUBBP10, UCN, UGT1A7, ULK1, WASHC2FP, WFDC3, YARS1, YPEL1, ZBTB20, ZC3H6, ZNF419, ZNF619, ZNF674

Down-regulated or lower (250):
CTD-2116N17.1, RP11-567G24.1, BTF3L4P2, ZNF660, EIF3CL, SHISA2, GALNT18, PNN, PCDHA7, DUSP14, GPR157, CDC25A, AURKA, CCDC137, ATAD3B, BYSL, PRELID1, ORC1, CDC37, NAA15, TFAM, TMEM190, TCP1, TUBB6, ZNF709,
KBTBD11-OT1, PA2G4, CHAF1A, H4C1, PTGES2, C1QBP, RNASEH1, CRABP2, BAG2, MIS18A, CDC45, HSPBP1, IMP4, RPF2, KCNF1, NOP14, ZNHIT2, AC009336.19, RUVBL2, AURKAIP1, RRP1B, XPO5, TLCD4-RWDD3, DNAJC2, SLC25A32,
ZC3H11B, RRP7A, EIF3B, YEATS4, TTLL12, HEATR3, POLR1E, RP11-201K10.3, UTP11, GINS3, ALYREF, TWNK, PDCD11, DCUN1D5, TOMM40, RP11-864I4.1, RFC5, ESCO2, HELLS, SLC25A10, NKIRAS1, BOP1, UTP20, NME1-NME2, FNDC5,
PUM3, ZMPSTE24, JMJD4, RPL22L1, PNO1, SRSF9, RP11-529K1.3, LYAR, TCOF1, LRRC42, TEAD4, SBDSP1, CCBE1, TRAP1, AC241377.1, CTNNAL1, ASRGL1, PRAME, RP11-613M10.8, ZNF778, CTD-2021K4.1, ATAD3A, RIMKLBP1, FIGNL1, ARL2-SNX15,
SLC7A6, CTU2, GINS2, RP11-174O3.3, TUBA1B, RXFP1, TIMM13, FASTKD4, GLIPR1, PM20D2, PAICS, LPCAT1, GPN2, EEF1E1, SNRPF, WDR77, WDR4, CAV1, DDX46, EBNA1BP2, TUBB4B, UBE2T, ARHGEF34P, DNAJA3, CLEC17A,
ARGFX, BLACE, TRMT6, TIMM23, FARSA, NOLC1, DDX56, TK1, DHH, CXCL6, UTP15, ITGB1P1, BCCIP, H2AC19, PSMA2, ARHGAP19-SLIT1, ANKRD33B, RP11-287D1.3, SURF2, CH507-9B2.5, EHD1, LILRA6, CNN1, RP11-566K11.2, TFRC,
STK26, AC008592.3, OR8G5, TUBG1, UHRF1, AJUBA, PTDSS1, CLSPN, RRP12, ST8SIA6, DHX37, RP13-582O9.6, REXO4, TRNP1, RNF145, RP9, PASK, TUBB3, DSCC1, RP11-15H20.8, RP11-545J16.1, GPATCH4, XRCC2, URB2, DHX34,
KITLG, DDIAS, TIPIN, CAPZB, RP11-296A16.1, TFPI2, IL18, FKBP4, PPM1G, AGAP13P, POP1, SLC25A19, ME2, CFAP58, LDHB, NOP16, TIMM10, TCEA1P4, SLC5A3, NOP56, CDC20, MRTO4, CHAC2, CENATAC, NOP2,
PGAM5, MNX1, ESM1, TMEM108, INMT-MINDY4, RPL6P27, PPAN, TUBA4A, RP11-84A14.6, DKC1, LETM1, NOL6, USB1, CCT2, DAZAP1, NRIP1, DDX23, LRWD1, MICOS10-NBL1, NOC2L, RAD18, TUBB, MCAM, LTV1, EIF4HP1,
POLR1G, DONSON, PSMG1, MS4A2, CDCA5, DDX27, RP11-468E2.2, DDX31, H4C16, ARMC6, HSPE1, ABCE1, RP11-192M23.1, MED30, RP11-1070B7.1, SNRNP25, CRLF1, AC083899.3, FEN1, CX3CL1, PET117, MSX1, POLRMT, UNG, RSL1D1

Study: GSE65112
